Set: NOG
Species: Homo sapiens
Database: Harmonizome dataset CM4AI KOLF21J CRISPRi Gene Perturbation Atlas
Description: noggin. The secreted polypeptide, encoded by this gene, binds and inactivates members of the transforming growth factor-beta (TGF-beta) superfamily signaling proteins, such as bone morphogenetic protein-4 (BMP4). By diffusing through extracellular matrices more efficiently than members of the TGF-beta superfamily, this protein may have a principal role in creating morphogenic gradients. The protein appears to have pleiotropic effect, both early in development as well as in later stages. It was originally isolated from Xenopus based on its ability to restore normal dorsal-ventral body axis in embryos that had been artificially ventralized by UV treatment. The results of the mouse knockout of the ortholog suggest that it is involved in numerous developmental processes, such as neural tube fusion and joint formation. Recently, several dominant human NOG mutations in unrelated families with proximal symphalangism (SYM1) and multiple synostoses syndrome (SYNS1) were identified; both SYM1 and SYNS1 have multiple joint fusion as their principal feature, and map to the same region (17q22) as this gene. All of these mutations altered evolutionarily conserved amino acid residues. The amino acid sequence of this human gene is highly homologous to that of Xenopus, rat and mouse. [provided by RefSeq, Jul 2008] (NCBI Entrez Gene Database, 9241)
Set type: gene perturbation
Association: gene-gene perturbation associations by differential expression of gene A following perturbation of gene B
Measurement: gene expression by RNA-seq

Increased expression (244):
SRL CCNB3 BLK DUSP15 OR2AG1 CORT MTTP PAX6 ASB12 SLC30A4 MUSK ENTHD1 SCN2B SLC26A7 SBK3 PDE6C CSRP1 HTR6 MAP3K7CL SLC5A8 WDR87 ZNF492 MS4A4A SLC26A9 SSTR2
GYPE FRA10AC1 SPACA4 RNF39 ABCA4 HIC1 NWD1 FAM9B KRTAP5-7 PCDHGA11 SMCO1 SPDEF WNT16 TRPC5OS B3GNT3 SLC9C2 SLC5A11 BIRC3 GUCY2F TMEM217 SPP2 PARP10 GLIS1 LRRC63 SETSIP
NPR3 SPMAP2L CCDC9B GNGT2 TUBGCP4 MGAT4D MLN LMNTD1 TMPRSS7 ACSL5 MYPN DOK7 NIBAN3 CPHXL2 PMIS2 LOC114841035 EPCIP KIF1C-AS1 CIMAP1D INSYN1 CTXND1 DNAAF6 MEIOSIN H2BW2 WDR97
GCSAM WDR93 ZAR1L SLC35D3 ACTL10 LIPC ATP13A4 PVRIG PRH1-TAS2R14 SLC22A16 P2RY2 P2RY8 WEE2 EDAR CLEC3A CCR6 BLNK C7orf57 CDK5R2 RASAL3 INSRR KLRF1 GZMM DMBX1 OR2AT4
AGT HNF4A RHOJ CCDC27 CWH43 RSAD2 CLIC5 GRIN1 OR56A4 FAM135B ARNT2 HCRT PCDHGA3 CRHBP C1orf105 LGALS14 TCF21 SOSTDC1 DAW1 ZP2 PCDHGB4 SPG11 TEX12 BTNL2 IFITM5
CAMK2A BPIFB4 DRD5 OSM CPA2 CBX8 GABRR3 BCO1 MYADM ARR3 ANKRD61 DGCR6 OPRK1 EPGN KLK11 PCP2 LRRIQ3 PDCD1 CALML5 ITGAX C22orf31 CACNA2D4 GOLGA8J GRAP2 PADI6
GPR179 MEIOB GOLGA8N OR52N4 PHOX2A NLRP7 SPINT4 CHST5 PITX2 WFDC13 SMPD1 ASAH2 CASQ2 FZD1 PLA2G2C ALOX15B KMO POU3F2 LAMB3 PAGE2B NTSR1 KLHDC1 CCDC78 TTC24 CYP4Z1
RNF222 APOL6 EXPH5 TRMU B9D2 LY6G5C ZMAT5 PSD4 TAS2R30 PROM2 RAMP1 DHX34 IRX3 MTRES1 TCF12 ZNF329 SYT6 LIMK2 KCNJ4 CFAP53 DAAM2 DPY19L2 GASK1A PIGQ LRRC8A
NPY1R PARG HEATR4 SEMA3D LRRC8C LAMC1 CCDC32 TEX2 ROR2 DNAI3 NF1 SMTNL1 BRPF1 SNAP23 RSPH9 TCTN2 WHAMM PYGO1 EPB41L3 RAD17 LTA4H ZNF620 AFAP1 MAP6D1 ADAM19
ZSCAN10 MDFIC SLC38A1 INTS7 CMTM4 PCDHA13 C1RL ABLIM1 SLC25A16 ABCC4 JAK2 NEK10 METTL17 RBM19 RBKS USP32 DNAJC25 FN3K TRAF4

Decreased expression (102):
RAD54L, CYP2J2, PKLR, TMEM102, ZNF324, SCX, IL15, IRAK4, CTRL, RTKN2, FSTL5, PIWIL4, GUCY1B1, SLC17A7, GPRC5A, CACNG3, SLC22A13, ARGFX, FLACC1, IRX5, LKAAEAR1, FGF9, CHD5, RPL28, SERPINE3,
PCDHA3, SULT1A2, WDR5B, RUNX3, MOGAT3, ZNF324B, ADH6, TBX20, BAIAP3, EFCAB8, INMT, KRT15, SLC17A6, ZPBP, MAPK15, AMIGO1, GDPD4, SNRPD1, GOLGA8R, ZNF600, CASR, ACHE, TMEM91, GRM8, CACNA1A,
MAPKAPK5, IL6ST, EMC4, CTSV, SOX13, GRIN2C, TIMM17B, DDB2, CGNL1, CDK15, ADAP1, PAQR4, TFEB, MTMR4, ZNF875, PIAS4, NEMP1, TXNDC12, PEF1, SLC60A2, OBI1, CBR4, MACROD2, E2F1, PCP4,
SPATA18, SMYD2, BTN3A1, NPM1, GJC1, TARBP2, IQCC, FAM78A, OPN1SW, SPOUT1, SLC25A51, SUB1, ZNF181, C2orf69, GLB1, CEP70, GSR, GSS, RAB11FIP2, GGH, PIP4K2A, CIC, RPL37, KLF15, NR3C2,
PITPNM1, COX8A
